Organism: Homo sapiens
Source: Harmonizome dataset Tahoe Therapeutics Tahoe 100M Perturbation Atlas
Set type: drug perturbation
Association: gene-drug perturbation associations by differential expression of gene following drug perturbation
Measurement: gene expression by RNA-seq

Increased expression (100):
VCL NFAT5 AKAP13 RNF213 SMAD3 SP100 TPT1 EPSTI1 GULP1 EXT1 HCN1 CHST11 ERBIN MAP7 AREG LPP ITGA2 ZNF292 GCLC CTNNA1 BCL2L1 B4GALT5 SYNE2 LRCH1 MAP3K5
SIPA1L2 ANKRD10 LCN2 MX2 IFIT3 DST PARP14 XAF1 TNFRSF21 RABGAP1L TRIO RPL7L1 ANXA2 TJP1 IMMP2L ASPH MACC1 DIP2B MX1 FNIP1 YAP1 RIGI RAD51B MCTP1 SPTBN1
PAN3 IFIT2 ETV6 DDX60L ACTG1 HKDC1 KYNU EFNB2 ERN1 PLSCR2 TM4SF19 HSP90AA1 RSAD2 N4BP2L2 PITPNC1 STS INTS6 FNDC3B SLC20A2 SHB GTF2IRD1 ZHX2 NT5C2 UBAP2 FZR1
TM4SF1 NABP1 CTNNB1 EIF2AK2 SMYD3 DDX60 WWOX FHIT MYO5B SPAG9 TM9SF2 PERP PCCA EREG CYP3A5 PLSCR1 NF1 CATSPERB NSMCE2 JMJD1C RPS6 HSPH1 EXOC4 VPS37B JAK1

Decreased expression (100):
HSP90B1, MBNL2, NDRG1, SCD, FOS, P4HB, B2M, EGR1, IRF1, NEDD9, CALR, EZR, MORF4L2, PDIA3, H1-0, LOC112694756, ZMYND8, TXNIP, HMGCS1, GOLGB1, SREBF2, GAPDH, RHOBTB3, AKAP9, P4HA1,
FOSB, ATP1B1, HSPA5, COG6, AHI1, TRIM2, CDHR2, GFPT1, ACBD3, RBCK1, RRBP1, HDLBP, ABHD2, PER2, WDR45B, PTEN, ADIPOR2, DYNC2I1, SPDYA, SCARB1, AGR2, VEGFA, FDPS, PPARGC1A, FTH1,
EIF2AK3, BHLHE40, CREB3L2, PCK1, ANXA1, CCNL1, ITPKC, S100A6, MSMO1, PKM, ARF4, TSC22D2, TXNDC11, INSIG1, SEC24A, DIAPH3, ERO1A, HIVEP3, UGDH, AFF1, ESYT2, GRK3, SEC24D, ERCC5, RFX2,
USP3, LMAN1, NAMPT, SEC16A, BCLAF1, PIK3C2A, A1CF, PDXDC1, MEIS2, ETNK1, WASF2, UFM1, TMPRSS4, RPS6KA3, CLDN7, KCNK1, COPA, PPDPF, COPB2, MAP3K2, SRRM2, LRRFIP1, RALGPS2, NUCB2, TIPARP

Gene list: 9-ING-41_COLO 205
9-ING-41 perturbation in COLO 205 cell line (Tahoe Therapeutics)
